Gene list: Gallic acid_SW 1271
Species: Homo sapiens
Database: Harmonizome dataset Tahoe Therapeutics Tahoe 100M Perturbation Atlas
Description: Gallic acid perturbation in SW 1271 cell line (Tahoe Therapeutics)
Set type: drug perturbation
Association: gene-drug perturbation associations by differential expression of gene following drug perturbation
Measurement: gene expression by RNA-seq

Increased expression (100):
AHNAK, SMAD3, ERRFI1, PALM2AKAP2, PTPN1, MACF1, ENO1, BIRC3, HSP90AB1, CRIM1, DST, ANKRD28, TGFBR2, UACA, PPFIBP1, ANGPTL4, ELL2, TBC1D8, ASPH, FMNL2, MYH9, SMYD3, FNDC3B, YAP1, AKAP12,
SH3KBP1, TXNIP, DYNC1H1, PKM, DGKD, FAM3C, CEP250, WWTR1, ASAP2, STK24, ANXA1, ARHGEF12, CD44, NIBAN2, YWHAZ, NAMPT, POTEF, ANO6, MCL1, NPM1, AKT3, CAB39, RPL4, ITGB1, EEF2,
ADAM17, DNAJC5, SEMA4B, RPL23, KIF5B, IRAK2, PER1, PDE4D, ARID1B, SET, HNRNPU, DDX5, SRRM2, TMEM245, PITPNC1, AHNAK2, SVIL, ITGA2, BCAR3, APLP2, APP, PCBP2, VPS13C, SPTBN1, EIF4G2,
USP34, HSPA8, CHD1, EFNA5, TXNRD1, EEF1A1, ABL1, MAP4K4, JMJD1C, LRBA, EIF4B, MSN, P4HA1, ITGB5, AXL, DUSP12, UBR4, TBL1X, ASAP1, ATP13A3, CDK5RAP2, SYNE2, TOP2A, CTNNB1, SPATS2

Decreased expression (100):
GAPDH TMSB10 IGF2 TPT1 ZC3HAV1 PTMA VIM IER3 GNAS HMGA2 VCL MTHFD1L RPL35A TM4SF1 EGR1 HILPDA CALM1 RIGI SPAG9 FUS MARCKS RABGEF1 ERC2 NF1 ARIH1
SERPINE2 PNISR PNRC1 NUCKS1 POLR2A RAB2A FNIP1 PRSS23 RPS13 HSPA5 PODXL INTS6 TRPC4AP NUFIP2 ARPC2 NDRG1 WSB1 PICALM ADM CELF1 ANKHD1 SQSTM1 FNDC3A CCDC138 ZSWIM6
TAF1D NCOR1 PFN1 CNOT2 GPC6 BTG1 RBPJ MAP1B HMGA1 AKAP10 RTN4 MAP3K2 SLC2A3 WARS1 CDKAL1 COMMD10 RNASEH2A H3-3B BMPR2 CANX HERC4 HDLBP IGFBP3 SLC25A37 OSBPL8
TPM4 PHLDB2 PRR16 NPR2 BRIP1 AP2B1 ZFAND3 BPTF FLNB RPS6 IGFBP4 B2M USP53 NFKBIZ YWHAB FBXO11 SLC38A2 TMEM158 TAS2R14 S100A10 RPL26 RPS14 CD55 IRF2BP2 TRIM56
